# BRD-K09777330

Organism: Homo sapiens
Source: Harmonizome dataset LINCS L1000 CMAP Chemical Perturbation Consensus Signatures
Set type: small molecule perturbation
Association: gene-small molecule associations by differential expression of gene following small molecule perturbation
Measurement: gene expression by L1000 assay

Increased expression (324):
LGMN, CRYAA, SHBG, MSRA, BHMT2, USP2, SLC22A8, PTH1R, SLC22A6, ITSN1, DPYS, SLC5A2, NPHS2, PAH, AFM, CORO2B, BHMT, XPNPEP2, TYRO3, SLC16A2, ACSM5, RPRM, ALDOB, OSBPL9, SLC12A3,
SERPINB10, CHRDL1, HAO2, HPD, SLC13A3, SLC8A2, NEUROD2, GLYAT, DNAJA4, NME1, HADHB, PLEKHJ1, KIF21B, MGLL, EEIG1, ADM2, G6PC1, TAC3, ETNK2, GJC2, MOG, FKRP, ASH1L, ADGRA3, GGCX,
NR0B2, GBX1, SH3GL2, RPS23, CSF2, CUBN, CAMSAP1, UMOD, CERK, APOM, COX7C, DDX25, NRG1, OR10J1, GADD45A, RASL10A, AQP7, PPP1R16B, PABPC3, WDR1, WDR4, MYH11, SARDH, GNG3, PRL,
ART4, PLG, CRHBP, CRX, FABP1, CLCNKB, CHD7, TLL2, MCC, ICOSLG, RPL7A, TUBB2A, SLC22A13, MOBP, CYP2A6, SLC7A2, PCYOX1, AGT, PGLYRP1, GOT2, ANGPTL3, ABCB1, NHLH2, OGDHL, RPS18,
SLC22A1, STAT3, MC1R, CSDC2, KCNJ9, RGN, SLC30A3, PHF24, CFL1, ALDH8A1, CHRM3, APOL5, NPAP1, APOF, CETN1, CYP4A11, NEFH, ATP5F1A, RPL31, KLC2, MC4R, SERPINA4, OASL, CPNE6, YME1L1,
OPRK1, RPL32, OR3A3, P2RY2, KIFC3, DMRT1, LITAF, DHFR, GALNT10, NR1I2, SAMD9, FEZF2, TMPRSS15, ALDH7A1, TPCN1, HHLA1, CRYBB1, MATK, SPTBN1, AOC3, ZC3H7B, RPL41, IL18BP, RPN2, ZFR2,
RPL7, WNT10B, SLC22A7, TNFAIP1, PPIA, OXCT2, RGL1, CDH12, ABCA8, TBR1, ACTB, AKAP6, NR1I3, C9, ARID5A, SOD3, FAM131B, RPL23A, MBTPS1, NECAB2, PIP4K2A, PPM1G, PRG4, ELAVL2, CHIT1,
GPI, NES, CNMD, DEPDC5, STOM, SPP2, KLF7, EIF2S3, THSD7A, IQGAP1, RPL21, DDX21, IQGAP2, ST3GAL2, MUC3A, ABCA1, SEPTIN4, ORM1, NOCT, APOE, AKTIP, PABPC4, CDIP1, ABLIM1, KCNAB3,
RPS10, LPAR4, SYNJ2, GYS2, B3GAT1, CA14, PAQR6, SLC10A1, AGGF1, ST3GAL6, KL, LHX6, HSP90AB1, RPL37A, SNU13, PAICS, LINC00574, MYO7A, CLUH, CNN2, KHK, TBCA, LPAL2, CRP, MCF2,
PDPR, ACAA2, HGFAC, QPCTL, RASA1, DNAJB5, SLCO4A1, ADPRH, CRYAB, FNDC4, LMTK1, HAO1, CBL, GABBR2, TADA3, SERPINA7, TUBA4A, N4BP3, RPS20, HPCAL4, RAB6B, CYP3A43, ADCYAP1, GRIK5, EHBP1,
MDN1, MMP8, DIS3, XRCC6, ADSS2, GHITM, AGPAT2, EPS8L2, MYO16, FERMT2, SHMT1, TACC1, EYA3, ALPL, B3GNT4, HSPA4, TUFM, IL33, RPS24, CADM3-AS1, GCGR, CPN1, DNAAF8, ECE2, YBX1,
CPEB1, KDM8, MACF1, CDS2, RPL19, ARID3A, ITIH2, PTPN11, GRIK3, TSPYL4, UBXN2B, AGPAT5, RPL18, NCAN, ALB, RAP1A, INE1, IFNA21, DKC1, AHCY, NDRG3, ILF3, SMCP, HOXA4, ME3,
CTF1, FAM168B, ADAM20, TET3, RPL27A, CBLN1, ITPKB, TRPM3, WAC, LY6G6D, FXYD6, HCN2, TAOK2, LPA, ORAI2, NAGLU, PHLDB1, SLIRP, CSDE1, MAPK1IP1L, TNFSF15, VENTX, GTF3C4, SCN2B

Decreased expression (223):
RPS15A, RPL22, RPS3A, FRK, RPS27A, EGLN3, ALOX5, CLDN4, CLEC7A, HLA-DMA, TLR5, ITGAM, WNT5A, HLA-DRB6, TOM1L1, TUBB1, ZNF606, TUBA1A, TTLL3, COL8A2, CEMIP, CDS1, DYNC2H1, YIPF6, EOLA2-DT,
MMP12, BOLA1, EXPH5, SKP2, CT55, ANKZF1, GNPTAB, C1QTNF3, PLCB1, FDFT1, KIN, LOC100130331, MOCOS, RGS9, DRC9, C1orf174, ACKR4, PGRMC1, TMPRSS4, GP5, MRPL40, SLC5A7, CIITA, ABI3BP, MAP3K13,
HCP5, BIRC3, DPEP3, G3BP1, PARP16, DNAI4, SAMM50, SMARCD2, UNC5C, DYNC2LI1, MB, GLT8D1, TSPYL1, CRELD1, ABCA12, PTK6, ZNF217, LAMP2, NFE2, GGPS1, GRHL2, RAMP1, MMP1, HOXB6, EBNA1BP2,
TUBAL3, DTWD1, AEBP1, COL1A2, JAK2, CLUHP3, ACAP2, ING4, CYB5R1, ZSCAN31, CCZ1B, ZNF185, SEPHS2, IFT56, ERMP1, HLA-DPA1, UBA7, DNAI7, PPP1R7, MLH3, SPIB, SDF2L1, FUT2, PLGRKT, UBQLN2,
GALT, CLEC11A, EFHC2, TULP3, SNX2, TLR2, MUC4, ECI1, CD86, GEMIN8, LYST, TBX10, RAPSN, SYK, CD1E, SRD5A1, CNNM4, KDM5D, OSR2, TCHH, ZNF419, TTC12, PSG2, RPS21, PATJ,
IDH1, CENPU, RCBTB1, DSG1, ZNF362, PRSS12, BBS4, HSD17B11, IL9, ADCK2, FCGR2A, SORCS3, SGCD, TCAF1, CCN4, PARG, REPS2, FADS1, H2AC6, PPP1R2, RLN2, PEX11A, CFAP44, CRAT, LCE2B,
MEAF6, TMEM187, LAMA1, ZNF467, HSD17B2, CORIN, CYSLTR2, BCL6, TSGA10, RAB11FIP1, ELF2, HYAL4, SLC9A2, HOXC6, IQCH, CEL, UAP1, BIN2, CLEC4A, RTP4, TGFBI, IFT140, TMEM97, CXCL3, RIBC2,
H2BC15, CD1B, HOXD10, CYB561D2, MBD5, DNAJB14, ANKEF1, L3MBTL1, HMGCL, FCER1A, AAGAB, HLA-DMB, GAGE1, TXNRD3, PF4V1, ATXN3, COL21A1, SLC2A1, H1-10, IFT70A, MCM5, TMCO1, CALU, CCL5, CCDC170,
PRR14, HMGN4, PNP, PTPRF, GTF2H5, EFHC1, SLC25A20, RAB8A, CSRNP3, WDR70, HCK, SAP30, PLEKHS1, TSC22D1, FIG4, UBR7, PLA2G12A, ADAM8, IL37, HOXB7, ARHGAP25, FCGR2B, CAMK1D
